Gene set: BRD-K48294384
Species: Homo sapiens
Database: Harmonizome dataset LINCS L1000 CMAP Chemical Perturbation Consensus Signatures
Set type: small molecule perturbation
Association: gene-small molecule associations by differential expression of gene following small molecule perturbation
Measurement: gene expression by L1000 assay

Increased expression (238):
REEP5, NPTN, RNF111, POF1B, ERBB4, GADD45B, STIMATE, PHF20L1, SESN1, UBAP2, RPL21, RTF1, DNAJB12, RNF6, NFRKB, RPS24, PARP2, NEO1, NEK4, RRP1B, FOXJ2, TREM1, CEP72, ZBED1, RPS14,
AVEN, RPS4X, UPF3B, DMD, TBC1D9B, NCOA6, TM9SF2, MYO5C, BCL2L14, KANK1, SORL1, USP3, ATF7IP, TFDP1, NSMAF, LIMK2, TDRD3, RPL27, ZNF692, SNX27, STEAP1, RNF128, EFR3A, RPL7A, MAML1,
ZC3H13, PILRB, RBM41, IFT74, ARHGAP26, ANKRD36, MICAL2, CSPP1, MYO5A, LMO7, DOCK4, ALDH5A1, REEP4, SERINC5, CUX1, LRP2BP, RPS23, SPR, MOK, RPSA, NUP133, QPCT, PSPC1, PLA2G7, ABCC5,
R3HDM1, RNF115, PIK3R1, SLC35D1, USP1, AGO4, NOL4, FOXC1, N4BP2L2, PDLIM5, USP8, GFPT1, SPAG1, TUT7, NXF3, RPL30, PDS5B, STK38L, TULP4, APC, ZC3H4, PWWP3A, PRDM10, NAA50, PBRM1,
HGD, PSMA4, RPS10, COL11A1, GNB5, RPS18, CAB39, CATSPERB, RPS27A, ARFGEF1, KIF13A, PCTP, HERC2, TOGARAM1, TIGAR, LNPEP, MBD1, IL9, ZNF16, BRCA1, CNOT4, ADNP, RAD52, FOSL2, MKI67,
SLC12A1, CROT, RPLP1, LGR4, APBB3, RPAP1, POLQ, KCNJ6, DDX42, KCNB1, RPL37, TRIM66, UBE3A, SETDB1, SLCO1B3, SRF, MYT1L, BECN1, AP3B2, AMACR, USP16, VPS54, OBI1, RORA, CEP350,
RPS15, CNOT6, USP25, IFFO1, TCEA1, CSNK1A1, UBE2B, MAP2K1, SLC24A3, COBLL1, TRIM26, GPRASP3, CYP4F3, DLGAP2, PARP6, PAIP2B, CEP57, CEP63, XPO7, DIAPH2, TRAPPC12, THOC7, NIPBL, PARD3, TOP2B,
SMG7, CPSF6, PLEK, COL5A2, ADGRE1, OR11A1, RPL39, INTS8, CYP11B2, CADM1, PDZD8, LRRC47, RASAL1, DYRK1A, RNF186, RYR2, RPS13, THOP1, REG1A, HSD17B4, WDR73, LARP1, BRD8, JTB, ACSL6,
KIF15, RAB15, MORF4L1, RPS7, ATP10B, ZZZ3, RNF103, AQR, SQOR, EFNA1, SH3BP4, PGAP4, TGS1, CARD8, PTGER3, SLC7A11, NGRN, DSG2, SMARCA2, CADPS2, IDE, TULP3, SMC2, HMGXB3, EIF3H,
CBFA2T2, REG3A, UBE4B, CPSF1, GOSR1, WT1, RPL23A, THOC2, SUZ12, CEP55, GABRA5, ZNF34, CHN2

Decreased expression (197):
CXCL14, KCNG1, ECH1, VIM, SEPTIN9, EMID1, CISD1, TCN2, FAM3A, RYR1, ADCY3, SIGIRR, CD63, CSRP2, RNF24, NES, EMP3, LTBP4, CNPY3, SDC3, COTL1, CLEC3B, PSEN2, ACAP1, ECHDC3,
DDAH2, ECI2, KLK13, MAL, TNIP2, HLA-C, CNGB3, HIVEP3, UCK2, APOE, DBH, MYL6, CIB2, PSMB6, PHB1, ADAMTS8, CXCR4, STAB1, PLOD1, GSN, GIMAP5, TUBA1A, DEFA6, COL6A2, CD34,
PCOLCE, IL6ST, RHCG, AFF3, POLR3D, ARL2, LAGE3, FN3KRP, GZMM, HAMP, SLC25A11, PIH1D1, MVP, EIF2B1, MCAM, S100A6, EIF4A1, RENBP, EMC6, LMAN1L, CLIC1, CRABP2, TNR, PHYH, CD3D,
GBA3, KCNC3, PNMT, CPED1, CYTL1, RAP1GAP, SLN, GPR20, THBS3, WDR46, GNG12, MDK, PRKAB1, CRIP1, LGALS9, FCGRT, PLPP3, ATRAID, ATF6B, ITGAL, ALDH1A3, STX18, IER3, SERPINB6, PTK7,
USP14, DCTN5, RAC3, SLC28A1, F2RL2, RND3, SLC22A7, KLF2, UBE2I, NCBP2, MPG, DPH5, PMP22, GREM2, HTR5A, CNR2, PROM1, PLP2, MYO1C, EDN3, CHI3L2, SPARCL1, LAX1, RAMP2, CLU,
BIN1, ZNF528, SOCS3, PTPN6, AQP1, HSPB6, UBE2C, ECI1, HSD17B8, CYTH4, ACAT1, CLDN5, PTPRCAP, UBA6, ZAP70, FZD10, CALML3, ZNF669, RPS6KA1, TSPAN32, FLOT2, NAGA, THNSL2, MAP3K6, BCL7B,
PGRMC1, SYT2, STK32B, ARL6IP4, SLC25A24, SLC16A8, RPL39L, TRAF1, SDHA, RAB35, WNT11, MAFF, FERMT2, MSN, C11orf21, PLD3, TCIRG1, COL6A1, STAC, SLC2A6, PDK1, TFDP3, MAPK3, LSM4, S100A7,
AMD1, BEND5, KRT33B, ETFB, SUN2, ADGRA2, CSF1, DMBT1, PBXIP1, C1QL1, HPSE2, BEX4, CCL19, CCDC68, LPAR1, FBN2, PGAP6, RASSF1, KAZN, PRAME, PXMP2, RAB3IL1
